Organism: Homo sapiens
Source: Enrichr library LINCS L1000 Chem Pert
Set type: genes differentially expressed after treatment with a drug or compound
Resource: https://clue.io/

Up-regulated or higher (45):
- ZNF862 (zinc finger protein 862)
- FOXM1 (forkhead box M1)
- NOS3 (nitric oxide synthase 3)
- TANC2 (tetratricopeptide repeat, ankyrin repeat and coiled-coil containing 2)
- CARD8 (caspase recruitment domain family member 8)
- ECE2 (endothelin converting enzyme 2)
- MNAT1 (MNAT1 component of CDK activating kinase)
- OXA1L (OXA1L mitochondrial inner membrane insertase)
- IL22RA1 (interleukin 22 receptor subunit alpha 1)
- TRIM13 (tripartite motif containing 13)
- IGHM (immunoglobulin heavy constant mu)
- GNG5 (G protein subunit gamma 5)
- ZNF83 (zinc finger protein 83)
- KIAA0753 (KIAA0753)
- HACD3 (3-hydroxyacyl-CoA dehydratase 3)
- DRD2 (dopamine receptor D2)
- COCH (cochlin)
- ASAP2 (ArfGAP with SH3 domain, ankyrin repeat and PH domain 2)
- DBH (dopamine beta-hydroxylase)
- PPFIBP2 (PPFIB scaffold protein 2)
- DYNC2LI1 (dynein cytoplasmic 2 light intermediate chain 1)
- NUDT7 (nudix hydrolase 7)
- CAPN6 (calpain 6)
- B9D2 (B9 domain containing 2)
- ASRGL1 (asparaginase and isoaspartyl peptidase 1)
- CGREF1 (cell growth regulator with EF-hand domain 1)
- IL27RA (interleukin 27 receptor subunit alpha)
- PPIA (peptidylprolyl isomerase A)
- ATP2B1 (ATPase plasma membrane Ca2+ transporting 1)
- HNF4A (hepatocyte nuclear factor 4 alpha)
- ADH5 (alcohol dehydrogenase 5 (class III), chi polypeptide)
- TRPV6 (transient receptor potential cation channel subfamily V member 6)
- FFAR2 (free fatty acid receptor 2)
- C5 (complement C5)
- ZNF821 (zinc finger protein 821)
- CNPPD1 (cyclin Pas1/PHO80 domain containing 1)
- MAPRE3 (microtubule associated protein RP/EB family member 3)
- CDH3 (cadherin 3)
- CRBN (cereblon)
- SLC5A6 (solute carrier family 5 member 6)
- PROS1 (protein S)
- CCKAR (cholecystokinin A receptor)
- AKAP13 (A-kinase anchoring protein 13)
- HOXB8 (homeobox B8)
- SYNRG (synergin gamma)

Down-regulated or lower (16):
CPNE6 APMAP DR1 CACNB1 FGFR3 CD320 SESN1 CCND3 EED PTK2B FKBP14 CALM1 DRAM1 ABHD2 CPOX ANXA11

Gene set: CPC006 A549 6H-azd-7545-a-22.2
